phenazone-4251
Homo sapiens, Harmonizome dataset CMAP Signatures of Differentially Expressed Genes for Small Molecules

Set type: small molecule perturbation
Association: gene-small molecule associations by differential expression of gene following small molecule perturbation
Measurement: gene expression by microarray

Increased expression (99):
- ALOX5AP (arachidonate 5-lipoxygenase activating protein)
- APBB1 (amyloid beta precursor protein binding family B member 1)
- APOE (apolipoprotein E)
- B9D1 (B9 domain containing 1)
- BLK (BLK proto-oncogene, Src family tyrosine kinase)
- BLZF1 (basic leucine zipper nuclear factor 1)
- C7 (complement C7)
- CALCR (calcitonin receptor)
- CARD10 (caspase recruitment domain family member 10)
- CD1E (CD1e molecule)
- CD226 (CD226 molecule)
- CHST1 (carbohydrate sulfotransferase 1)
- CLSTN3 (calsyntenin 3)
- COL11A1 (collagen type XI alpha 1 chain)
- COL4A6 (collagen type IV alpha 6 chain)
- DIRAS3 (DIRAS family GTPase 3)
- DNMT3A (DNA methyltransferase 3 alpha)
- DSC1 (desmocollin 1)
- ESR1 (estrogen receptor 1)
- EXO5 (exonuclease 5)
- FLT1 (fms related receptor tyrosine kinase 1)
- FOXN3 (forkhead box N3)
- GAB1 (GRB2 associated binding protein 1)
- GGT1 (gamma-glutamyltransferase 1)
- GIPC2 (GIPC PDZ domain containing family member 2)
- GK (glycerol kinase)
- GK2 (glycerol kinase 2)
- GNA15 (G protein subunit alpha 15)
- GNG7 (G protein subunit gamma 7)
- GPATCH4 (G-patch domain containing 4 (gene/pseudogene))
- GULP1 (GULP PTB domain containing engulfment adaptor 1)
- GYPB (glycophorin B (MNS blood group))
- H1-3 (H1.3 linker histone, cluster member)
- HAP1 (huntingtin associated protein 1)
- HECW1 (HECT, C2 and WW domain containing E3 ubiquitin protein ligase 1)
- HTR3A (5-hydroxytryptamine receptor 3A)
- IL12RB2 (interleukin 12 receptor subunit beta 2)
- IL1RN (interleukin 1 receptor antagonist)
- ITIH4 (inter-alpha-trypsin inhibitor heavy chain 4)
- KCNAB3 (potassium voltage-gated channel subfamily A regulatory beta subunit 3)
- KIT (KIT proto-oncogene, receptor tyrosine kinase)
- LDHC (lactate dehydrogenase C)
- LEFTY1 (left-right determination factor 1)
- LRRC2 (leucine rich repeat containing 2)
- MADCAM1 (mucosal vascular addressin cell adhesion molecule 1)
- MAP2 (microtubule associated protein 2)
- MBD2 (methyl-CpG binding domain protein 2)
- MBL2 (mannose binding lectin 2)
- MCF2L (MCF.2 cell line derived transforming sequence like)
- MINDY1 (MINDY lysine 48 deubiquitinase 1)
- MIOS (meiosis regulator for oocyte development)
- MST1 (macrophage stimulating 1)
- MYF5 (myogenic factor 5)
- MYH8 (myosin heavy chain 8)
- NAV3 (neuron navigator 3)
- NCF4 (neutrophil cytosolic factor 4)
- NEK9 (NIMA related kinase 9)
- NPTX1 (neuronal pentraxin 1)
- NPY6RP (neuropeptide Y receptor Y6, pseudogene)
- NR5A2 (nuclear receptor subfamily 5 group A member 2)
- OGDHL (oxoglutarate dehydrogenase L)
- PAX5 (paired box 5)
- PCBP3 (poly(rC) binding protein 3)
- PDE4DIP (phosphodiesterase 4D interacting protein)
- PHLPP2 (PH domain and leucine rich repeat protein phosphatase 2)
- PIGQ (phosphatidylinositol glycan anchor biosynthesis class Q)
- PLCH2 (phospholipase C eta 2)
- PLD1 (phospholipase D1)
- PLXDC1 (plexin domain containing 1)
- POU5F1B (POU class 5 homeobox 1B)
- PTK2B (protein tyrosine kinase 2 beta)
- PTPN11 (protein tyrosine phosphatase non-receptor type 11)
- PTPRR (protein tyrosine phosphatase receptor type R)
- RBFOX1 (RNA binding fox-1 homolog 1)
- RGS5 (regulator of G protein signaling 5)
- SEC31B (SEC31 homolog B, COPII component)
- SIRAL2 (SIR2 antiphage like 2)
- SLC10A1 (solute carrier family 10 member 1)
- SLC2A3 (solute carrier family 2 member 3)
- SLC35F5 (solute carrier family 35 member F5)
- SLC66A1 (solute carrier family 66 member 1)
- SMAD1 (SMAD family member 1)
- SNCA (synuclein alpha)
- SYNJ2 (synaptojanin 2)
- TAGLN3 (transgelin 3)
- TAS2R16 (taste 2 receptor member 16)
- TBX5 (T-box transcription factor 5)
- TENM1 (teneurin transmembrane protein 1)
- THBD (thrombomodulin)
- TJP3 (tight junction protein 3)
- TMT1A (thiol methyltransferase 1A)
- TP63 (tumor protein p63)
- TPM1 (tropomyosin 1)
- TRIM3 (tripartite motif containing 3)
- WDR62 (WD repeat domain 62)
- ZC2HC1C (zinc finger C2HC-type containing 1C)
- ZC3H13 (zinc finger CCCH-type containing 13)
- ZNF343 (zinc finger protein 343)
- ZNF507 (zinc finger protein 507)

Decreased expression (97):
ETS1 LINC00260 ANKFY1 NACA2 UBTD1 LAX1 FBXL15 PALM PEX26 USP5 SLC16A6 IFIT3 H2BC15 PRM2 MTSS2 TASL ACE LPAR4 ADAM23 PHEX SLC12A8 GREB1L AK5 IMPG1 UNC93B1
ITPKA CHAC1 IGKV3-20 DGCR5 IFNA17 IL4R ENTPD5 HSPB6 TSC22D4 ALOX12P2 ATP1A3 TRAC KLRG1 FGF20 SEMA4D MON1B MYO15A RAPSN TEX15 RSPH14 IQSEC2 KDM8 GLS2 KLF3 OR2F1
HSD17B14 MBL1P LOC100287590 MTA2 KCNN1 CXCL3 GTF2I MAP3K20 GDAP1 B3GALT4 PARP11 GNL3LP1 PACS1 OPRPN TFAP4 XPNPEP3 ZNF749 COMP TMEM212 SMR3A CLDN1 KLF13 IL12RB1 SLC9A2 FRMPD1
KCNN4 PPP2R3B LY6D ALOX12 ADGRB2 EFNA3 TNNI3 SSBP3 ZNF667 PRICKLE3 ERO1B SCIN RTL10 EGLN3 DOK5 PITPNM1 KCNMB3 LIME1 ZNF222 CUZD1 LENEP PDE6C
